# LJP009 HCC515 24H-SYK-inhibitor-1.11

Organism: Homo sapiens
Source: Enrichr library LINCS L1000 Chem Pert
Set type: genes differentially expressed after treatment with a drug or compound
Resource: https://clue.io/

Up-regulated or higher (25):
- HEY1 (hes related family bHLH transcription factor with YRPW motif 1)
- RGS1 (regulator of G protein signaling 1)
- SRGN (serglycin)
- ADAM28 (ADAM metallopeptidase domain 28)
- BASP1 (brain abundant membrane attached signal protein 1)
- DIPK1A (divergent protein kinase domain 1A)
- LTF (lactotransferrin)
- PLK2 (polo like kinase 2)
- RGS13 (regulator of G protein signaling 13)
- CPA3 (carboxypeptidase A3)
- CORO1A (coronin 1A)
- CDH2 (cadherin 2)
- F3 (coagulation factor III, tissue factor)
- MSMB (microseminoprotein beta)
- PYCR1 (pyrroline-5-carboxylate reductase 1)
- MBNL2 (muscleblind like splicing regulator 2)
- PGD (phosphogluconate dehydrogenase)
- SRPRA (SRP receptor subunit alpha)
- PTPRN2 (protein tyrosine phosphatase receptor type N2)
- SLC4A4 (solute carrier family 4 member 4)
- TLR4 (toll like receptor 4)
- DDX42 (DEAD-box helicase 42)
- ELL2 (elongation factor for RNA polymerase II 2)
- VDAC1 (voltage dependent anion channel 1)
- TCN1 (transcobalamin 1)

Down-regulated or lower (13):
EFEMP1, HPGD, TRDV3, TPD52, CNIH4, TRIM2, QPCT, TRD, S100A7, CAST, S100A10, CCL2, PMM2
